Organism: Mus musculus
Source: Enrichr library RNAseq Automatic GEO Signatures Mouse
Set type: genes differentially expressed between conditions of a GEO RNA-seq study

Up-regulated or higher (250):
9930012K11Rik, Aaas, Ablim3, Acot3, Actb, Armc8, Asah1, Asb3, Asb8, Atf7ip2, Atp5f1b, Atp6ap2, Atp6v1b2, Baiap2l2, Bloc1s5, Bpgm, Bscl2, C130073F10Rik, Caml, Capza1, Castor1, Ccdc158, Ccnb2, Cdh8, Cdk1,
Ceacam10, Ceacam2, Chmp2b, Cirbp, Cldn15, Clec12a, Clvs1, Cnbp, Cnga2, Cog6, Cops3, Copz1, Cpsf3, Ctns, Ctps2, Cyp39a1, Ddx25, Ddx39a, Ddx52, Dennd10, Dhrs2, Dsn1, Dusp14, Dynlt3, Eif4a-ps4,
Eif4a1, Eif4a3, Eif4e, Ell3, Entr1, Exoc5, Fam178b, Fbxl5, Fbxo9, Fbxw14, Fbxw28, Fdft1, Fkbp6, Fxyd6, Galm, Gdpd3, Glb1l3, Glmp, Gm14117, Gm19680, Gm29797, Gm3604, Gm4202, Gm4924, Gpn1,
Gps1, Gpx6, Gria4, Gstp1, Gstp2, Gstz1, Gtf2e2, H2ac25, H2bc4, Hat1, Haus8, Hmgb3, Hmgn3, Hormad2, Hsd17b13, Hspa8, Ifit1bl1, Ift46, Ighg2b, Il10rb, Il34, Imp4, Itfg1, Katnal2, Kif9,
Kyat3, Lamp1, Lap3, Ldaf1, Ldhb, Dld, Ldlrad4, Lhpp, Lims1, Lonp2, Ltv1, M1ap, Mael, Mageb16-ps2, Map2k6, Mapk13, Mapk3, Mdh1, Mettl15, Mfsd1, Miox, Morf4l2, Mrpl45, Msl3, mt-Nd1,
mt-Nd2, Mterf2, Mxra8, Naip1, Napa, Ndc80, Ndufaf7, Nif3l1, Nipsnap2, Nlrp14, Nlrp5, Npc2, Npdc1, Nr2c1, Nrbp1, Nudt19, Nudt9, Nxt2, Oaz2, Orc5, Otoa, Pcca, Pccb, Pde1a, Pdhb,
Pdk3, Pdlim1, Pecr, Pef1, Pgm1, Phkg2, Pla2g12a, Pla2g4f, Pld2, Pls3, Pnldc1, Pole2, Ppdpf, Praf2, Prdx3, Prex2, Prkab1, Prr14, Psmd5, Psrc1, Pter, Ptpn22, Rabl3, Rars1, Rcbtb2,
Rfc5, Rnf114, Rnf122, Rps6kb2, Rsl24d1, Scamp5, Sec13, Sec22a, Sema3a, Serinc1, Serpinb1a, Serpini1, Sh2d3c, Shcbp1, Sin3b, Slc10a6, Slc25a19, Slc25a31, Slc3a2, Slc75a1, Snx1, Snx2, Spmip4, Srp54a, St7,
Stam2, Stat5a, Strada, Stxbp3, Suclg2, Sycp3, Sypl1, Tada1, Taf1b, Taf9b, Tank, Tars2, Tbce, Tcea2, Tcp1, Tcte2, Tfg, Tgfb2, Tk2, Tlcd3a, Tmem184c, Tom1l1, Trit1, Tsg101, Tspan13,
Tspan31, Ttc39b, Ttll13, Tubal3, Tubg1, Ubb, Unc13c, Uqcrc2, Usp14, Vps26a, Vps35, Vps41, Wls, Xlr3b, Xlr3c, Xrcc5, Zbtb25, Zcwpw1, Zfp1008, Zfp639, Zfp932, Zp2, Zscan4c, Zscan4f, Zwint

Down-regulated or lower (250):
4930470P17Rik A130051J06Rik Abl2 Adamts4 Adnp2 Afap1l2 Ahdc1 AIM1 Akap1 Aldh1a3 Alg10 Alkbh5 Ankrd17 Apc Aph1c Arhgef28 Arid1a Atg2a Atp13a3 Atp2a2 Atxn1l Batf3 BC021891 Bcl2l11 Bcl2l13
Bhlhe41 Brpf3 Camta1 Card6 Carmil1 Caskin2 Cbx2 Ccdc120 Cd5 Cdh1 Cdk12 Cdv3 Cep78 Cfap90 Chsy1 Clpp Clstn1 Cnot12 Cnot6l Cnst Cpeb3 Cpeb4 Cpne1 Crabp2 Crlf1
Csf1 Cstb Ctnnb1 Dcpp3 Ddhd1 Desi2 Dnaaf5 Dot1l Drc11l Dtx3l Dyrk1a E2f2 Ebf2 Eepd1 Efcab5 Efnb2 Egr1 Eps8l2 Esyt2 Fam117b Fam168a Fam199x Fam241b Fam25a Fam8a1
Fat1 Fem1b Fkbp5 Flt1 Fmn2 Fmnl3 Foxk2 Foxo1 Foxo3 Fryl Fzd7 Gatad2b Gcm2 Glis1 Glis3 Gm18757 Gm8624 Golph3 Gpd1l Gse1 Gucy2e Gulo H2-T13 Hectd4 Herc2
Hirip3 Hnrnpa3 Hnrnpu Hnrnpul2 Hoxa7 Ice1 Il22b Ilrun Insm1 Intu Itga6 Itgb3 Kbtbd6 Kbtbd7 Kdm2b Kdm6b Khdc1a Khdc1c Klf13 Klhl14 Kpnb1 Krt12 Krt73 Lemd1 Lratd2
Lrp6 Lrrc1 Lrriq4 Luc7l2 Mapk8 Mapkbp1 Marchf6 Mon2 Morc2a Mrps31 Mtss1 Myh15 Nav1 Nbea Nfkbiz Nkrf Nr1i2 Nus1 Paip2b Pcbp2 Pcgf1 Pde3a Per3 Phc1 Phf12
Phf13 Phf23 Pik3ca Piwil1 Plac1 Plag1 Plek Pop7 Ppm1a Ppp1r3d Ppp4r2 Pramel13 Pkd2 Prm2 Prpf8 Pthlh Rab21 Rad51ap2 Rapgefl1 Rassf3 Rassf5 Rigi Rmnd5a Rora RP24-370L8.11
RP24-560O24.2 Rph3a Rps6kc1 Runx1t1 Rybp-ps Safb Sash1 Selenot Sepsecs Sfpq Shroom2 Sipa1l2 Slain1 Slamf6 Slc16a10 Slc30a5 Slc44a3 Slc45a3 Slc4a3 Slc60a2b Slc7a11 Slco4c1 Smug1 Smurf2 Snx18
Son Spast Srsf1 Ss18 Ss18l1 Stk10 Stk11 Suz12 Svil Tab2 Tac2 Tacc2 Taf4 Tanc2 Tcf20 Tent4a Tent4b Terf2 Tet3 Tfap2e Timm22 Tjp2 Tnk2 Tnks Tnrc18
Tnrc6c Trak1 Trim11 Tsc22d4 Ttbk2 Ttpal Tulp3 Ube2h Ubqln2 Uhmk1 Ung Usp19 Usp27x Utp25 Vps13d Wfs1 Wnk1 Wwc2 Xpr1 Yap1 Ybx2 Zcchc2 Zfp212 Zfp598 Zfp839

Gene set: Unfolded Clpp Fertility Reproductive GSE102269 1
Study: GSE102269
